torasemide
Homo sapiens, DSigDB

Evidence: expression signature from Connectivity Map microarrays

Down in PC3 cells (1):
- PBOV1 (prostate and breast cancer overexpressed 1)
